BRD-K54997624_BYL719_HEPG2_24_h_3.33_um
Homo sapiens, Harmonizome dataset LINCS L1000 CMAP Signatures of Differentially Expressed Genes for Small Molecules

Set type: small molecule perturbation
Association: gene-small molecule associations by differential expression of gene following small molecule perturbation
Measurement: gene expression by L1000 assay

Increased expression (80):
- 1060P11.3
- ACOX2 (acyl-CoA oxidase 2)
- ADAMDEC1 (ADAM like decysin 1)
- AGTR1 (angiotensin II receptor type 1)
- AKR1C3 (aldo-keto reductase family 1 member C3)
- ANG (angiogenin)
- ANKRD36B (ankyrin repeat domain 36B)
- APOM (apolipoprotein M)
- AQP3 (aquaporin 3 (Gill blood group))
- ARG1 (arginase 1)
- ARID5B (AT-rich interaction domain 5B)
- ASAP2 (ArfGAP with SH3 domain, ankyrin repeat and PH domain 2)
- BDH1 (3-hydroxybutyrate dehydrogenase 1)
- C1orf115 (chromosome 1 open reading frame 115)
- CD74 (CD74 molecule)
- CEACAM5 (CEA cell adhesion molecule 5)
- CFB (complement factor B)
- CHGB (chromogranin B)
- CLU (clusterin)
- COBL (cordon-bleu WH2 repeat protein)
- CP (ceruloplasmin)
- CREG1 (cellular repressor of E1A stimulated genes 1)
- CRISP3 (cysteine rich secretory protein 3)
- CXCL1 (C-X-C motif chemokine ligand 1)
- CXCL12 (C-X-C motif chemokine ligand 12)
- CYFIP2 (cytoplasmic FMR1 interacting protein 2)
- DEPP1 (DEPP autophagy regulator 1)
- EMX2 (empty spiracles homeobox 2)
- EPB41L3 (erythrocyte membrane protein band 4.1 like 3)
- ERBB3 (erb-b2 receptor tyrosine kinase 3)
- FGF9 (fibroblast growth factor 9)
- FXYD3 (FXYD domain containing ion transport regulator 3)
- GALNT14 (polypeptide N-acetylgalactosaminyltransferase 14)
- GDPD5 (glycerophosphodiester phosphodiesterase domain containing 5)
- GPX3 (glutathione peroxidase 3)
- GRAMD1C (GRAM domain containing 1C)
- GREM1 (gremlin 1, DAN family BMP antagonist)
- GSTA1 (glutathione S-transferase alpha 1)
- H1-0 (H1.0 linker histone)
- HERC5 (HECT and RLD domain containing E3 ubiquitin protein ligase 5)
- HLA-DPA1 (major histocompatibility complex, class II, DP alpha 1)
- HLA-DQA1 (major histocompatibility complex, class II, DQ alpha 1)
- HLA-DRA (major histocompatibility complex, class II, DR alpha)
- HLA-DRB1 (major histocompatibility complex, class II, DR beta 1)
- HSD17B11 (hydroxysteroid 17-beta dehydrogenase 11)
- IFI27 (interferon alpha inducible protein 27)
- IGF2BP3 (insulin like growth factor 2 mRNA binding protein 3)
- IGFBP2 (insulin like growth factor binding protein 2)
- IGFBP5 (insulin like growth factor binding protein 5)
- KANK1 (KN motif and ankyrin repeat domains 1)
- LEPR (leptin receptor)
- LGR5 (leucine rich repeat containing G protein-coupled receptor 5)
- LIMCH1 (LIM and calponin homology domains 1)
- LMO2 (LIM domain only 2)
- LXN (latexin)
- LYZ (lysozyme)
- MMP9 (matrix metallopeptidase 9)
- MTUS1 (microtubule associated scaffold protein 1)
- NDRG2 (NDRG family member 2)
- PDGFRL (platelet derived growth factor receptor like)
- PDLIM5 (PDZ and LIM domain 5)
- PLCB1 (phospholipase C beta 1)
- PLPP3 (phospholipid phosphatase 3)
- PLSCR4 (phospholipid scramblase 4)
- PLVAP (plasmalemma vesicle associated protein)
- PON3 (paraoxonase 3)
- PPL (periplakin)
- PROM1 (prominin 1)
- RAPGEF5 (Rap guanine nucleotide exchange factor 5)
- RARRES1 (retinoic acid receptor responder 1)
- RGS5 (regulator of G protein signaling 5)
- RNF144A (ring finger protein 144A)
- S100P (S100 calcium binding protein P)
- SLC39A14 (solute carrier family 39 member 14)
- SORBS2 (sorbin and SH3 domain containing 2)
- TARP (TCR gamma alternate reading frame protein)
- TCF7L2 (transcription factor 7 like 2)
- TNFSF10 (TNF superfamily member 10)
- TNS3 (tensin 3)
- UGT2B28 (UDP glucuronosyltransferase family 2 member B28)

Decreased expression (39):
- ODC1 (ornithine decarboxylase 1)
- BHLHE40 (basic helix-loop-helix family member e40)
- TNC (tenascin C)
- CHI3L1 (chitinase 3 like 1)
- TUBB6 (tubulin beta 6 class V)
- F3 (coagulation factor III, tissue factor)
- SFTPB (surfactant protein B)
- NUP85 (nucleoporin 85)
- ENC1 (ectodermal-neural cortex 1)
- POSTN (periostin)
- DKK1 (dickkopf Wnt signaling pathway inhibitor 1)
- DIRAS3 (DIRAS family GTPase 3)
- RAD23B (RAD23 nucleotide excision repair protein B)
- KRT19 (keratin 19)
- EMP3 (epithelial membrane protein 3 (MAM blood group))
- COL1A1 (collagen type I alpha 1 chain)
- G0S2 (G0/G1 switch 2)
- SFTPA2 (surfactant protein A2)
- COL6A3 (collagen type VI alpha 3 chain)
- DDIT4 (DNA damage inducible transcript 4)
- ENO1 (enolase 1)
- CDH11 (cadherin 11)
- UPP1 (uridine phosphorylase 1)
- AREG (amphiregulin)
- OLFM1 (olfactomedin 1)
- TUBB4B (tubulin beta 4B class IVb)
- UCHL3 (ubiquitin C-terminal hydrolase L3)
- ID3 (inhibitor of DNA binding 3)
- NLRP2 (NLR family pyrin domain containing 2)
- ID1 (inhibitor of DNA binding 1)
- SLN (sarcolipin)
- MAGEA3 (MAGE family member A3)
- COL1A2 (collagen type I alpha 2 chain)
- COL5A1 (collagen type V alpha 1 chain)
- COL3A1 (collagen type III alpha 1 chain)
- SERPINE1 (serpin family E member 1)
- SLIT2 (slit guidance ligand 2)
- TAGLN2 (transgelin 2)
- JPT1 (Jupiter microtubule associated homolog 1)
